# CPC005 HT29 24H-reserpine-10.0

Organism: Homo sapiens
Source: Enrichr library LINCS L1000 Chem Pert
Set type: genes differentially expressed after treatment with a drug or compound
Resource: https://clue.io/

Up-regulated or higher (38):
HADHA, KANSL1L, B3GALT1, SNTB2, DECR2, CEP76, CCZ1, LMF2, NMT1, PTPRA, AKAP13, OXSM, IDH2, MARCKS, CLBA1, ILK, LDLR, AKT3, ITGAE, ABCC3, ADH5, CD40, ADAM10, DPY19L1, CHERP,
ABCA1, CCT8L2, FBLN1, SEC61A2, IL17RB, CBLL1, DUSP7, BMP7, ATP11B, CA14, MTF2, CDC42, CD63

Down-regulated or lower (40):
- ADSS2 (adenylosuccinate synthase 2)
- AKR1C1 (aldo-keto reductase family 1 member C1)
- ATF5 (activating transcription factor 5)
- BEX4 (brain expressed X-linked 4)
- BSPRY (B-box and SPRY domain containing)
- BUB1B (BUB1 mitotic checkpoint serine/threonine kinase B)
- C6 (complement C6)
- CACNA1I (calcium voltage-gated channel subunit alpha1 I)
- CD84 (CD84 molecule)
- CDK5RAP3 (CDK5 regulatory subunit associated protein 3)
- CDK7 (cyclin dependent kinase 7)
- CETN3 (centrin 3)
- CNOT3 (CCR4-NOT transcription complex subunit 3)
- CTBP2 (C-terminal binding protein 2)
- CTTN (cortactin)
- DDX19A (DEAD-box helicase 19A)
- DYRK1B (dual specificity tyrosine phosphorylation regulated kinase 1B)
- GAR1 (GAR1 ribonucleoprotein)
- GH1 (growth hormone 1)
- GOLGB1 (golgin B1)
- GRIK1 (glutamate ionotropic receptor kainate type subunit 1)
- HUNK (hormonally up-regulated Neu-associated kinase)
- IFI44L (interferon induced protein 44 like)
- IGFBP1 (insulin like growth factor binding protein 1)
- ITGB4 (integrin subunit beta 4)
- KLHL26 (kelch like family member 26)
- METRN (meteorin, glial cell differentiation regulator)
- NALF2 (NALCN channel auxiliary factor 2)
- NFE2L2 (NFE2 like bZIP transcription factor 2)
- NPEPL1 (aminopeptidase like 1)
- NREP (neuronal regeneration related protein)
- PKLR (pyruvate kinase L/R)
- REEP4 (receptor accessory protein 4)
- RFC5 (replication factor C subunit 5)
- TCF12 (transcription factor 12)
- TOR1A (torsin family 1 member A)
- WASHC3 (WASH complex subunit 3)
- ZKSCAN4 (zinc finger with KRAB and SCAN domains 4)
- ZNF839 (zinc finger protein 839)
- ZNRF4 (zinc and ring finger 4)
